# CRCGN012_HEPG2_24H:K19

Organism: Homo sapiens
Source: Harmonizome dataset Carcinogenome Chemical Perturbation Carcinogenicity Signatures
Set type: small molecule perturbation
Association: gene-small molecule perturbation associations by differential expression of gene following small molecule perturbation
Measurement: gene expression by L1000 assay

3,8-dimethyl-3h-imidazo[4,5-f]quinoxalin-2-ylamine 19.7 um perturbation at 24 h in HEPG2 (Carcinogenome)

Increased expression (25):
- PPARG (peroxisome proliferator activated receptor gamma)
- INPP4B (inositol polyphosphate-4-phosphatase type II B)
- EPHA3 (EPH receptor A3)
- NR1H2 (nuclear receptor subfamily 1 group H member 2)
- P4HTM (prolyl 4-hydroxylase, transmembrane)
- IKBKE (inhibitor of nuclear factor kappa B kinase subunit epsilon)
- PRR15L (proline rich 15 like)
- CLPX (caseinolytic mitochondrial matrix peptidase chaperone subunit X)
- LCN2 (lipocalin 2)
- NUDT9 (nudix hydrolase 9)
- CIAO3 (cytosolic iron-sulfur assembly component 3)
- C2CD2 (C2 calcium dependent domain containing 2)
- MLLT11 (MLLT11 transcription factor 7 cofactor)
- STIMATE (STIM activating enhancer)
- RXYLT1 (ribitol xylosyltransferase 1)
- HERC6 (HECT and RLD domain containing E3 ubiquitin protein ligase family member 6)
- PRKCD (protein kinase C delta)
- CTSL (cathepsin L)
- E2F2 (E2F transcription factor 2)
- CARMIL1 (capping protein regulator and myosin 1 linker 1)
- ST6GALNAC2 (ST6 N-acetylgalactosaminide alpha-2,6-sialyltransferase 2)
- RPS6KA1 (ribosomal protein S6 kinase A1)
- NOL3 (nucleolar protein 3)
- CHN1 (chimerin 1)
- SNAP25 (synaptosome associated protein 25)

Decreased expression (27):
- LDHD (lactate dehydrogenase D)
- CCNB2 (cyclin B2)
- FGFR4 (fibroblast growth factor receptor 4)
- TM9SF3 (transmembrane 9 superfamily member 3)
- C2CD5 (C2 calcium dependent domain containing 5)
- ITGB1BP1 (integrin subunit beta 1 binding protein 1)
- TRIB3 (tribbles pseudokinase 3)
- HERPUD1 (homocysteine inducible ER protein with ubiquitin like domain 1)
- MAP4K4 (mitogen-activated protein kinase kinase kinase kinase 4)
- VAT1 (vesicle amine transport 1)
- SNX11 (sorting nexin 11)
- YTHDF1 (YTH N6-methyladenosine RNA binding protein F1)
- EIF5 (eukaryotic translation initiation factor 5)
- IARS2 (isoleucyl-tRNA synthetase 2, mitochondrial)
- SLC7A5 (solute carrier family 7 member 5)
- MAPK13 (mitogen-activated protein kinase 13)
- ADI1 (acireductone dioxygenase 1)
- SMC6 (structural maintenance of chromosomes 6)
- ARFIP2 (ARF interacting protein 2)
- RRAS2 (RAS related 2)
- HMGCS1 (3-hydroxy-3-methylglutaryl-CoA synthase 1)
- SCG2 (secretogranin II)
- SLC35F2 (solute carrier family 35 member F2)
- MTFR1 (mitochondrial fission regulator 1)
- LAPTM5 (lysosomal protein transmembrane 5)
- LSM5 (LSM5 homolog, U6 small nuclear RNA and mRNA degradation associated)
- NSMAF (neutral sphingomyelinase activation associated factor)
